Organism: Mus musculus (genes given as human orthologs)
Source: ChEA3 benchmark signatures
Content: genes that go up after a single transcription factor is knocked out, knocked down or overexpressed (GEO study)

Genes (378):
ACAA2, ACADM, ACP6, ACTR10, ACTR2, ADPRH, AGO2, AKIRIN2, AKR1A1, ANLN, AP3B1, APEX1, APOC1, ARF1, ARIH2, ARPC2, ASAH1, ASNS, ATF1, ATF4, ATL2, ATOX1, ATP5F1A, ATP5IF1, ATP5PO,
AZIN1, B9D1, BAX, BCAP31, BCAT1, BIRC5, BLMH, BMP4, BROX, BTF3, BTG2, CALM1, CALU, CCNB2, CD81, CD9, CDC20, CDK1, CDK9, CDKN1C, CHUK, CKAP2, CKAP4, CKS1B, CKS2,
CLIC4, CLK1, CMTM7, COA3, COL4A1, COPS3, COX5B, COX6A1, COX6B2, COX6C, CPNE1, CSNK1A1, CTNNA1, CTSB, CUL2, CXXC1, CYC1, CYTH2, DCAF1, DDIT4, DDX5, DHRSX, DHX16, DLGAP5, DPM1,
DPPA2, DYNLL1, ECT2, EED, EFNA3, EI24, EIF1, EIF2B2, EIF2D, EIF2S1, EIF2S2, EIF3C, EIF3G, EIF3L, EIF4A2, EIF4A3, EIF4E2, EIF6, ELOVL5, ELOVL6, EMP1, ENG, ERGIC3, ETFA, ETFB,
ETV4, F2R, F2RL1, FCF1, FERMT2, FN1, FRRS1, FTH1, FYRD1, G3BP1, G3BP2, GADD45A, GARS1, GDF3, GET3, GH1, GJA1, GLO1, GLRX3, GLUD1, GNAI3, GNL3, GOLM1, GPD2, GPS1,
GSK3A, GSTP1, GTPBP4, GTSE1, H1-0, H2AX, H2AZ2, H3-3B, H3C11, H3C3, HAX1, HCK, HDAC6, HIF1A, HIGD2A, HMGCS1, HNRNPD, HNRNPH1, HSPA4, HSPA9, HUWE1, HYPK, ID1, IDH2, IDH3G,
IMPDH2, IPO5, JARID2, KANSL2, KDELR1, KDELR3, KDM3A, KDM3B, KIF22, KLF4, KLF5, KLF9, KPNA2, KPNB1, LAPTM4A, LAPTM5, LDHB, LRRC59, LRWD1, LTBP4, MACF1, MAPK6, MARCHF5, MARCHF6, MAX,
MCL1, MCM3AP, MIF4GD, MKRN1, MORF4L1, MORF4L2, MPDU1, MPP1, MPRIP, MRPL13, MRPL4, MRPL51, MRPS14, MRPS26, MTF2, NAPSA, NASP, NBR1, NCKAP1, NDFIP1, NDUFA2, NDUFA9, NDUFB11, NDUFB5, NDUFB8,
NDUFB9, NDUFC1, NDUFS1, NDUFS5, NDUFV1, NDUFV2, NEDD4, NGRN, NHERF1, NID2, NIPSNAP2, NOCT, NODAL, NOMO1, NOP56, NR0B1, NSMCE4A, OGT, PAIP2B, PARP1, PCBP1, PCBP2, PCOLCE, PDGFA, PDHA1,
PDHB, PDIA3, PDK1, PERP, PHLDA2, PKP4, PLK2, PLRG1, PLTP, PLXNA3, PNP, POLR2A, POLR2F, POU5F1, PPIB, PPIC, PPM1A, PPP1CC, PPP1R15B, PPP2R5A, PPP4C, PRC1, PRKAR1A, PROS1, PRPF8,
PSMA3, PSMB5, PSMB6, PSMC2, PSMD14, PSMD4, PSMD8, PSPH, PTMA, PTP4A1, PTP4A2, QARS, QRICH1, RAB5A, RAB9A, RAC1, RAD21, RBBP7, RBPJ, RBX1, RMND5A, RNF138, RNF4, RNF7, RPL10A,
RPL21, RPL39L, RPS4X, RPS4XP3, RRS1, RSRP1, SALL4, SAR1A, SDHB, SEC13, SEC16A, SEC24C, SEM1, SEMA4B, SENP3, SEPTIN7, SERINC3, SFR1, SGK1, SIDT2, SIN3A, SINHCAF, SLC25A20, SLC35B1, SLC39A4,
SLC6A8, SLC7A3, SLC7A7, SMAD7, SMC2, SMC4, SMDT1, SNRPC, SOX2, SP1, SP3, SPARC, SPATS2, SPP1, SPTBN1, SPTLC1, SPTLC2, SQLE, SQSTM1, SRP14, SRSF11, SRSF2, SRSF5, SS18, SSR2,
STMN1, SUN1, SYNGR1, TBX3, TFCP2L1, TGIF1, TIMM13, TIMM17B, TIMM23, TM7SF3, TM9SF2, TMED10, TMEM131, TMEM223, TMOD3, TOP2A, TPP1, TRIM25, TUBB2A, TXNL4A, TXNRD1, UBA2, UBA3, UBC, UBE2D3,
UBE2L3, UBE2S, UBL3, UBR4, UNC50, UPP1, UQCRC1, USP34, USP4, USP48, USP5, USP9X, UTF1, UTP20, VPS28, WDR5, WNK1, XPO1, YTHDF1, YWHAH, YWHAZ, ZFP36L1, ZFP42, ZFR, ZIC3,
ZMAT3, ZMIZ2, ZNRF4

Experiment: SRF MUT MOUSE GSE1948 CREEDSID GENE 1397 UP
